Organism: Homo sapiens
Source: Enrichr library LINCS L1000 Chem Pert
Set type: genes differentially expressed after treatment with a drug or compound
Resource: https://clue.io/

Up-regulated or higher (21):
- HAPLN1 (hyaluronan and proteoglycan link protein 1)
- SRGN (serglycin)
- DAPK1 (death associated protein kinase 1)
- CHEK2 (checkpoint kinase 2)
- POSTN (periostin)
- PTGES (prostaglandin E synthase)
- MMP7 (matrix metallopeptidase 7)
- SATB1 (SATB homeobox 1)
- PHYH (phytanoyl-CoA 2-hydroxylase)
- CDH3 (cadherin 3)
- LAMP3 (lysosome associated membrane protein 3)
- CLDN10 (claudin 10)
- PI3 (peptidase inhibitor 3)
- RPS4Y1 (ribosomal protein S4 Y-linked 1)
- EIF1AY (eukaryotic translation initiation factor 1A Y-linked)
- SEL1L3 (SEL1L family member 3)
- KDM5D (lysine demethylase 5D)
- RAC2 (Rac family small GTPase 2)
- MAN2B1 (mannosidase alpha class 2B member 1)
- ITGBL1 (integrin subunit beta like 1)
- CDH2 (cadherin 2)

Down-regulated or lower (54):
ABL1, ADM, ADRB2, APOD, AUTS2, CDC25A, CDK5R1, CDKN1C, CDKN2AIP, CHSY1, CITED2, CLU, CRABP1, CXCL12, CXCL14, DDIT4, DLK1, DNAJB1, DUSP1, DUSP4, DUSP6, EIF1, FN1, FOXO1, GADD45B,
GAS1, GMNN, HACD3, HES1, HMGB2, IER3, IER5, IRS2, JUN, KDM3A, KRT14, LDLR, MAFB, MCL1, MT1X, NEFM, PEG10, PHLDA1, RBM34, RGS2, SERPINB2, SFRP1, SLC2A3, SLC30A1, TGFBR3,
TUBB2B, TUBB3, WEE1, ZFP36L1

Set: LJP006 MDAMB231 3H-BMS-387032-0.12
